# CD3E

Organism: Homo sapiens
Source: Enrichr library LINCS L1000 CRISPR KO Consensus Sigs
Set type: genes differentially expressed after knockdown, knockout, mutation or overexpression of the named gene
Resource: https://maayanlab.cloud/sigcom-lincs/#/Download

Up-regulated or higher (246):
MSLN, CD69, CDC42SE1, MT1H, CTSB, RGS16, PLCB1, STOM, CSTB, NAB1, SGK1, PARP12, MT1G, SERPINA5, FN1, MT1E, C1S, RTP4, LY75, ZMAT3, LMO4, TPK1, TNFAIP2, ANOS1, UPK1B,
RBMS1, NCALD, TRIM29, PLK2, FXYD3, INAVA, PRDX1, CDKN1A, RAB5IF, ALDH1A1, LPAR6, LMO2, SLC30A1, BAALC, SAT1, RGCC, RPS6KA3, SLC1A3, FMO1, DLK1, SLPI, C3, KRT17, MT1F, PHLDA1,
CRYAB, PTX3, PLPPR4, COG7, STAR, KLK11, SCGB2A1, S100A14, AKR1C2, TBC1D31, XYLT1, CCN2, SERPINE2, FABP7, DKK1, ARHGEF6, KRT5, CEBPA, PCTP, PPP1R15A, ADM, KRT15, KRT6A, NQO1, SLC15A2,
AKR1C1, HOPX, HSPB1, SLC31A2, NOX4, COL11A1, FABP5, KRT13, MUC5AC, PIP4K2C, SKAP2, TIMP1, RAB1A, HMGCS1, HSP90AA1, CDH2, IFITM3, ANTXR1, ABLIM1, SCEL, KRT23, HS2ST1, DHRS2, LGALS3, SMAGP,
CXCL5, SLC6A14, GLDC, TACSTD2, CLDN10, CP, GOLT1B, RASGRP1, CXCL10, PNO1, NPIPB3, POLD4, KLF2, PI3, OXTR, PERP, ATP8B4, REEP5, IL32, GSN, CSTA, NME5, DRC9, LTF, TSPAN6,
PKP1, EMC3, KYNU, MT1HL1, CXCL1, RUNX1, TCN1, TF, IFI27, HSPA1A, TFPI, S100A11, S100A10, SERPINA1, TENT5A, UGT2B28, S100A8, TNFAIP3, KRT6B, SCRG1, SDC4, PPIF, HBB, ZYX, MVP,
SPRR3, IER5, EIF2S3, CEACAM6, TM4SF1, PTGER4, MGST3, IL1RN, SIK1, MBD2, OSMR, LIMS1, ANXA1, CD55, ZNF512B, GABRP, KRT19, CLEC11A, MMP7, HMOX1, PRSS21, SYT17, KRT7, TMEM267, COQ10B,
RSAD2, TCTA, GNAS, MSMB, AKR1B1, EGFL6, FABP4, HOMER1, SLC39A8, CD93, SPATS2L, WWC1, SERPINB2, SH3GLB1, KRT14, MAP1LC3B, MT1M, ARPC5L, MT1X, MAGEA6, EIF5, MUC5B, PSCA, AK4, AKAP12,
AKR1C3, S100A9, SLC2A5, AHR, MPO, MAGEA3, SERPINB5, AQP1, MUC16, MFAP3L, SLC2A10, TNFSF10, KCNJ16, MT2A, RAB29, ACTA2, IFIT3, CXCL6, COX6A1, HBD, SERPINB3, TAP1, TGIF1, DRAM1, CLEC2B,
PROM1, S100P, BCL2A1, LCN2, EGR1, AQP3, TPM4, STC2, DNAJA3, SOD2, IL6, OLR1, NDRG2, KLK10, CXCL8, KLK7, ATP6V1C1, LYPD3, AHNAK, ARHGEF3, CXCL12

Down-regulated or lower (246):
NELL2, TMSB15A, SPG11, HLA-DQA1, PMEPA1, ALDH1A2, GLI3, HSD17B4, CLC, SPC25, LTBP1, CKB, GTSE1, LUC7L3, PAN2, SELENOP, ELN, CARS2, TENT4A, LGALS4, NEIL3, HMGB3, SLC5A6, PLA1A, WWC3,
FBLN1, YME1L1, MICU2, UGT2B17, KLK2, LTBP4, GABBR1, CD79A, SNX7, ANO3, AKR7A3, SREBF1, CD81, ECI2, VWA1, KRT20, GPR161, TECR, TUBB2B, FBXO28, PRKCZ, RGS5, TBX3, KIF20B, TNIK,
AUTS2, EIF4G3, GAMT, BMP4, BNIP3, DEK, HEPH, CNTNAP2, FAM50A, RBX1, TM7SF2, COL4A3, WLS, NVL, PLAT, HMGB2, PIMREG, CDCA3, REEP1, FHOD3, HNRNPA3, CCNF, SI, FAM13A, DACH1,
ZBTB18, PRDX2, NUMA1, PBX3, RAB38, SFTPA2, CENPE, NSD2, RAB40B, FADS2, HMGN5, MAOA, SMARCA4, PRUNE2, NAV2, CD320, ALDH2, TNFRSF14, ENPP2, CNPY3, HMGB1, AKR7A2, SPRED2, RAMP1, RNF43,
HPGD, NANOG, LRRC15, SNRNP200, NCAPD3, NTS, EFNB2, ZMYND8, AURKB, ERCC6L, ADGRF5, CDK5RAP3, JCHAIN, SLIT2, RNF167, MPRIP, ATP8A1, FCER2, PRKDC, LSM2, MRPL28, ENPP4, PMM2, SLC37A4, NRP1,
HERPUD1, MAGEC2, KANK2, RAB20, MLPH, MZB1, SLC7A8, DEGS1, ATP2A2, LAMP2, UAP1, RERE, CPA3, SMTN, SULT1B1, PRRC2A, SDC1, ENO2, EIF3B, PPP3CB, RAD21, TNFRSF17, ALDOC, MYO5C, HNRNPH3,
ZBTB20, CTBP2, SLC35E2B, ODC1, SERPINB6, SPRY2, AR, PTP4A3, PLN, RPS6KA2, ATP11B, MTA1, DNASE1L3, FASN, ZNF589, ABCC3, PFKM, SYBU, MATN2, SETBP1, OLFM4, TMEM38B, MBP, ARPP19, HLA-DPB1,
CUL7, NKTR, TAF15, CLCA1, RPL10, TPSAB1, STUB1, RCAN2, HMGN2, DCXR, TARDBP, RPS6KA5, SIRT3, POU2AF1, CYFIP2, CIT, ZNF423, PRPF8, CDC42EP3, IPO9, PLAAT3, EXOSC10, CDH17, NFIC, GRB14,
CRLF1, DSC1, ACSL5, ITPR3, REG1A, ACSM3, LTA4H, ACAT2, DLGAP5, NEFH, ARHGAP29, SVIL, FABP1, HYOU1, TMEM106C, ERBB3, SSBP2, REG3A, TBL1X, MXRA8, SMARCC2, OIP5, LMNB2, GNG12, BCLAF1,
FANCL, MDC1, TRMT5, MCM7, FIS1, ACTC1, NAXD, PDZRN3, ZBED5, WDR6, CDC5L, BPHL, CTSZ, RARRES2, CKAP4, RETREG1, TLR4, CBX3, PTPRE, DHRS11, SLC3A1
